# CPC013 NEU 24H-s1053-10.0

Organism: Homo sapiens
Source: Enrichr library LINCS L1000 Chem Pert
Set type: genes differentially expressed after treatment with a drug or compound
Resource: https://clue.io/

Up-regulated or higher (119):
- ACAT2 (acetyl-CoA acetyltransferase 2)
- ADAMTS7 (ADAM metallopeptidase with thrombospondin type 1 motif 7)
- ADAMTS8 (ADAM metallopeptidase with thrombospondin type 1 motif 8)
- ALDH7A1 (aldehyde dehydrogenase 7 family member A1)
- ALDOB (aldolase, fructose-bisphosphate B)
- ALOX5AP (arachidonate 5-lipoxygenase activating protein)
- ALX3 (ALX homeobox 3)
- ANGEL2 (angel homolog 2)
- APEH (acylaminoacyl-peptide hydrolase)
- ARHGAP35 (Rho GTPase activating protein 35)
- ARID4B (AT-rich interaction domain 4B)
- ARTN (artemin)
- ASIC2 (acid sensing ion channel subunit 2)
- ATAD2 (ATPase family AAA domain containing 2)
- ATP5PD (ATP synthase peripheral stalk subunit d)
- ATXN2L (ataxin 2 like)
- AURKA (aurora kinase A)
- BAHCC1 (BAH domain and coiled-coil containing 1)
- BAIAP2 (BAR/IMD domain containing adaptor protein 2)
- BMAL1 (basic helix-loop-helix ARNT like 1)
- BNC2 (basonuclin zinc finger protein 2)
- BZW1 (basic leucine zipper and W2 domains 1)
- C6orf120 (chromosome 6 open reading frame 120)
- CA4 (carbonic anhydrase 4)
- CALHM2 (calcium homeostasis modulator family member 2)
- CALM1 (calmodulin 1)
- CAPN10 (calpain 10)
- CAST (calpastatin)
- CCKAR (cholecystokinin A receptor)
- CCL5 (C-C motif chemokine ligand 5)
- CD93 (CD93 molecule)
- CDC14B (cell division cycle 14B)
- CDC40 (cell division cycle 40)
- CEP85 (centrosomal protein 85)
- CFH (complement factor H)
- CGGBP1 (CGG triplet repeat binding protein 1)
- CHN2 (chimerin 2)
- CHRNA5 (cholinergic receptor nicotinic alpha 5 subunit)
- COL18A1 (collagen type XVIII alpha 1 chain)
- COPZ2 (coat protein complex I subunit zeta 2)
- CORO1A (coronin 1A)
- CRIM1 (cysteine rich transmembrane BMP regulator 1)
- CRYGB (crystallin gamma B)
- CRYGC (crystallin gamma C)
- CTBP2 (C-terminal binding protein 2)
- CTRB2 (chymotrypsinogen B2)
- DDX3X (DEAD-box helicase 3 X-linked)
- DHRS2 (dehydrogenase/reductase 2)
- DICER1 (dicer 1, ribonuclease III)
- DLGAP4 (DLG associated protein 4)
- DNASE2 (deoxyribonuclease 2, lysosomal)
- DOCK6 (dedicator of cytokinesis 6)
- DPF2 (double PHD fingers 2)
- DPM2 (dolichyl-phosphate mannosyltransferase subunit 2, regulatory)
- DPYD (dihydropyrimidine dehydrogenase)
- DPYSL3 (dihydropyrimidinase like 3)
- DPYSL4 (dihydropyrimidinase like 4)
- DSCR4 (Down syndrome critical region 4)
- DUSP3 (dual specificity phosphatase 3)
- EDEM3 (ER degradation enhancing alpha-mannosidase like protein 3)
- EIF4E2 (eukaryotic translation initiation factor 4E family member 2)
- EYA2 (EYA transcriptional coactivator and phosphatase 2)
- FBXO11 (F-box protein 11)
- FNDC4 (fibronectin type III domain containing 4)
- GLP2R (glucagon like peptide 2 receptor)
- GNL3L (G protein nucleolar 3 like)
- GNPAT (glyceronephosphate O-acyltransferase)
- GOLGA1 (golgin A1)
- GOLGB1 (golgin B1)
- GRWD1 (glutamate rich WD repeat containing 1)
- GYPA (glycophorin A (MNS blood group))
- HCN2 (hyperpolarization activated cyclic nucleotide gated potassium and sodium channel 2)
- HFE (homeostatic iron regulator)
- HHEX (hematopoietically expressed homeobox)
- HLA-DMA (major histocompatibility complex, class II, DM alpha)
- HOMER2 (homer scaffold protein 2)
- IER3 (immediate early response 3)
- IL6ST (interleukin 6 cytokine family signal transducer)
- IPO9 (importin 9)
- IQGAP1 (IQ motif containing GTPase activating protein 1)
- ITCH (itchy E3 ubiquitin protein ligase)
- ITGA2B (integrin subunit alpha 2b)
- ITSN2 (intersectin 2)
- JPT2 (Jupiter microtubule associated homolog 2)
- KATNA1 (katanin catalytic subunit A1)
- KLK13 (kallikrein related peptidase 13)
- LDOC1 (LDOC1 regulator of NFKB signaling)
- LHCGR (luteinizing hormone/choriogonadotropin receptor)
- LINC01565 (long independently transcribed non-coding RNA 1565)
- MRPS16 (mitochondrial ribosomal protein S16)
- MTF2 (metal response element binding transcription factor 2)
- NPEPL1 (aminopeptidase like 1)
- NR0B1 (nuclear receptor subfamily 0 group B member 1)
- NR0B2 (nuclear receptor subfamily 0 group B member 2)
- NUP133 (nucleoporin 133)
- OLFML2B (olfactomedin like 2B)
- PDE4DIP (phosphodiesterase 4D interacting protein)
- PECR (peroxisomal trans-2-enoyl-CoA reductase)
- PLS1 (plastin 1)
- PMAIP1 (phorbol-12-myristate-13-acetate-induced protein 1)
- POLB (DNA polymerase beta)
- POLG2 (DNA polymerase gamma 2, accessory subunit)
- PPIL2 (peptidylprolyl isomerase like 2)
- PROS1 (protein S)
- PSMB8 (proteasome 20S subunit beta 8)
- RAB11B (RAB11B, member RAS oncogene family)
- REEP4 (receptor accessory protein 4)
- RPA1 (replication protein A1)
- RREB1 (ras responsive element binding protein 1)
- RRN3 (RNA polymerase I transcription factor RRN3)
- SYNGR3 (synaptogyrin 3)
- TCERG1 (transcription elongation regulator 1)
- TIMCC (TIM double twin CX3C motif chaperone)
- TOMM70 (translocase of outer mitochondrial membrane 70)
- UBE2J1 (ubiquitin conjugating enzyme E2 J1)
- UBQLN2 (ubiquilin 2)
- VAV3 (vav guanine nucleotide exchange factor 3)
- YKT6 (YKT6 vesicular SNARE protein)
- ZSCAN18 (zinc finger and SCAN domain containing 18)

Down-regulated or lower (64):
- ADH5 (alcohol dehydrogenase 5 (class III), chi polypeptide)
- AKR1C1 (aldo-keto reductase family 1 member C1)
- AMOT (angiomotin)
- ARHGAP33 (Rho GTPase activating protein 33)
- ARPP19 (cAMP regulated phosphoprotein 19)
- ATXN1 (ataxin 1)
- BTBD3 (BTB domain containing 3)
- BTBD7 (BTB domain containing 7)
- CBFA2T2 (CBFA2/RUNX1 partner transcriptional co-repressor 2)
- CCDC81 (coiled-coil domain containing 81)
- CD33 (CD33 molecule)
- CHML (CHM like Rab escort protein)
- CHRDL1 (chordin like 1)
- CINP (cyclin dependent kinase 2 interacting protein)
- CLEC7A (C-type lectin domain containing 7A)
- CLPTM1 (CLPTM1 regulator of GABA type A receptor forward trafficking)
- COL6A1 (collagen type VI alpha 1 chain)
- CR2 (complement C3d receptor 2)
- CRISP3 (cysteine rich secretory protein 3)
- CRK (CRK proto-oncogene, adaptor protein)
- CSGALNACT2 (chondroitin sulfate N-acetylgalactosaminyltransferase 2)
- CUL9 (cullin 9)
- DDR1 (discoidin domain receptor tyrosine kinase 1)
- DDX17 (DEAD-box helicase 17)
- DNAH9 (dynein axonemal heavy chain 9)
- DNAJC9 (DnaJ heat shock protein family (Hsp40) member C9)
- E2F5 (E2F transcription factor 5)
- EIF5A (eukaryotic translation initiation factor 5A)
- ELAC2 (elaC ribonuclease Z 2)
- EML3 (EMAP like 3)
- FRS3 (fibroblast growth factor receptor substrate 3)
- GFPT1 (glutamine--fructose-6-phosphate transaminase 1)
- GNB5 (G protein subunit beta 5)
- GRIA3 (glutamate ionotropic receptor AMPA type subunit 3)
- HBB (hemoglobin subunit beta)
- HNRNPL (heterogeneous nuclear ribonucleoprotein L)
- HTR2C (5-hydroxytryptamine receptor 2C)
- IRS4 (insulin receptor substrate 4)
- KDM5A (lysine demethylase 5A)
- KEAP1 (kelch like ECH associated protein 1)
- KPNB1 (karyopherin subunit beta 1)
- LAX1 (lymphocyte transmembrane adaptor 1)
- LINC00115 (long independently transcribed non-coding RNA 115)
- MAP2K5 (mitogen-activated protein kinase kinase 5)
- MAP4K5 (mitogen-activated protein kinase kinase kinase kinase 5)
- NUDT21 (nudix hydrolase 21)
- OR7C1 (olfactory receptor family 7 subfamily C member 1)
- OXA1L (OXA1L mitochondrial inner membrane insertase)
- PAH (phenylalanine hydroxylase)
- PMVK (phosphomevalonate kinase)
- PTPRA (protein tyrosine phosphatase receptor type A)
- RPA1 (replication protein A1)
- RPA2 (replication protein A2)
- RPL39L (ribosomal protein L39 like)
- SFN (stratifin)
- SRC (SRC proto-oncogene, non-receptor tyrosine kinase)
- STK10 (serine/threonine kinase 10)
- TMEM260 (transmembrane protein 260)
- TPD52L2 (TPD52 like 2)
- ZNF318 (zinc finger protein 318)
- ZNF365 (zinc finger protein 365)
- ZNF821 (zinc finger protein 821)
- ZNF83 (zinc finger protein 83)
- ZNF862 (zinc finger protein 862)
